doxylamine-4819
Homo sapiens, Harmonizome dataset CMAP Signatures of Differentially Expressed Genes for Small Molecules

Set type: small molecule perturbation
Association: gene-small molecule associations by differential expression of gene following small molecule perturbation
Measurement: gene expression by microarray

Increased expression (97):
SUGP1, EGR1, FAS, MDM2, ITGA6, ATXN2L, CHRNA2, GRAMD1C, OSGIN2, FHL1, NT5M, NEK1, CD79B, TBC1D2, KCNJ5, NOS1, CAV2, MMP3, EFNA3, BIRC7, RABGAP1, TBX5, TSC22D4, XRCC4, ELAC1,
SMG6, HIC2, AMPD1, GPATCH2L, NECTIN3, CTSF, BRF1, STIM1, CCDC71, H2AJ, C8orf44, KCNQ2, SPRY1, RRAGB, GAS7, IFT27, CT62, QSER1, C6orf62, ICA1, HEXIM1, PARVA, DDR1-DT, UPK1A, CPB2,
IKBKE, HLF, ACTN2, CTNS, MASP2, TCP11L1, HERC5, PDE10A, AGMAT, GGA3, CALM1, CES3, CEP41, PODNL1, PCNX1, RASIP1, TM4SF1, SMAD5, PRMT2IP, CPD, TAP2, MKLN1, RRAGD, TMT1A, SLC66A1,
L3MBTL1, MAP3K1, HOXB2, PLCL2, ISG20L2, CDK18, CEACAM5, KRT19P2, BGN, ATP6V0A2, PPP1R9A, SPDEF, MAPK7, RND1, CDKN1C, GLIPR1, BLZF1, CTSZ, FRMD4B, TRD, MEAK7, GP6

Decreased expression (98):
TIMM17B, USP18, RBM23, CHCHD3, COPZ2, GTF2A1, LCP1, SLC8B1, MPDU1, CORO7, LARP6, FAM30A, LY6D, SLC75A1, SMPDL3B, MOSPD3, FADS2, FSTL3, PLEKHA6, CCDC85C, GPKOW, GPX2, NKAIN1, S100A6, ALKBH4,
SCGB2A2, TH, NR1H2, ZC3H12A, USB1, SUV39H1, BMP4, WDCP, KRI1, MICAL3, MB, PLA2G3, UPP1, PES1, FKBP1B, EGFL7, ASPSCR1, MACO1, LRP3, LIN37, PGAP6, LIG1, CFAP44, GRB7, GPR87,
TUBA3C, CUL9, TCTN1, KLF13, YJU2, CPPED1, AARSD1, DGCR11, IPO13, ZNF804A, JMJD4, PPP2R1A, BPGM, CEP85, PIP4K2B, OTUB2, H2BC10, KATNIP, GCHFR, RRP1, TSPO, CDK3, DDIT3, ODF2, MAFB,
ZNF747, SLC20A2, FLJ21369, RAB3A, GMEB1, SNORA21, B3GNT3, VPS39, GALK1, WDR91, TUT1, CAPN5, ATXN2, KCNN4, SREK1IP1, KMT5A, RAD54L2, BCAS1, TOP6BL, NIPAL2, JHY, MYO1D, DDX54
